# CPC014 MCF7 6H-s1014-10.0

Organism: Homo sapiens
Source: Enrichr library LINCS L1000 Chem Pert
Set type: genes differentially expressed after treatment with a drug or compound
Resource: https://clue.io/

Up-regulated or higher (44):
ACAA2 ADH5 ADRA1A APOE ARHGAP26 ARHGAP28 ATP6V0A1 BATF CACYBP CARMIL1 CBFA2T2 CD7 CD84 CFAP68 CHAC1 CIZ1 CLPX COPZ1 CRISP1 CYP1A2 DDB2 DSG2 ELK1 EP400 GHR
IFI44L IL16 KAT8 LHX1 MAB21L1 MAP4K5 MCM3 NOTCH1 NTRK2 OXCT1 PAGR1 PDE4DIP PROS1 PRUNE1 PWP1 TALDO1 TANC2 TRIM13 XK

Down-regulated or lower (23):
CDKN1C SESN1 HLA-DMA NRCAM SPAG7 LPGAT1 FDFT1 TCERG1 HS3ST1 RAC2 DPYD EED FERMT2 CD24 CEP104 HSP90AB1 C2 FBN1 ADCY2 DPP6 KIF5C ICAM3 FKBP4
